CPC012 A549 6H-t7765-10.0
Homo sapiens, Enrichr library LINCS L1000 Chem Pert

Set type: genes differentially expressed after treatment with a drug or compound
Resource: https://clue.io/

Up-regulated or higher (129):
- ABCA5 (ATP binding cassette subfamily A member 5)
- ABCA6 (ATP binding cassette subfamily A member 6)
- ACSF2 (acyl-CoA synthetase family member 2)
- ACTG1 (actin gamma 1)
- ACTN2 (actinin alpha 2)
- ADAM10 (ADAM metallopeptidase domain 10)
- ADCY2 (adenylate cyclase 2)
- ADCYAP1 (adenylate cyclase activating polypeptide 1)
- ADH5 (alcohol dehydrogenase 5 (class III), chi polypeptide)
- ADSL (adenylosuccinate lyase)
- AKR1C2 (aldo-keto reductase family 1 member C2)
- ANP32A (acidic nuclear phosphoprotein 32 family member A)
- AP2S1 (adaptor related protein complex 2 subunit sigma 1)
- APEH (acylaminoacyl-peptide hydrolase)
- AQP5 (aquaporin 5)
- ATP11A (ATPase phospholipid transporting 11A)
- ATPAF2 (ATP synthase mitochondrial F1 complex assembly factor 2)
- BCKDK (branched chain keto acid dehydrogenase kinase)
- BCL10 (BCL10 immune signaling adaptor)
- C11orf71 (chromosome 11 open reading frame 71)
- C1orf56 (chromosome 1 open reading frame 56)
- C2CD5 (C2 calcium dependent domain containing 5)
- C5 (complement C5)
- CA14 (carbonic anhydrase 14)
- CA4 (carbonic anhydrase 4)
- CASP1 (caspase 1)
- CBLL1 (Cbl proto-oncogene like 1)
- CCDC59 (coiled-coil domain containing 59)
- CCL25 (C-C motif chemokine ligand 25)
- CCNC (cyclin C)
- CD244 (CD244 molecule)
- CD40 (CD40 molecule)
- CD47 (CD47 molecule)
- CDH3 (cadherin 3)
- CDHR1 (cadherin related family member 1)
- CEP76 (centrosomal protein 76)
- CFH (complement factor H)
- CFLAR (CASP8 and FADD like apoptosis regulator)
- CHRNA9 (cholinergic receptor nicotinic alpha 9 subunit)
- CNTN1 (contactin 1)
- COL8A2 (collagen type VIII alpha 2 chain)
- COPS7A (COP9 signalosome subunit 7A)
- CPD (carboxypeptidase D)
- CROCC (ciliary rootlet coiled-coil, rootletin)
- CRTAP (cartilage associated protein)
- CYP2J2 (cytochrome P450 family 2 subfamily J member 2)
- CZIB (CXXC motif containing zinc binding protein)
- DBH (dopamine beta-hydroxylase)
- DCAF10 (DDB1 and CUL4 associated factor 10)
- DDX23 (DEAD-box helicase 23)
- DKFZP434A062 (uncharacterized LOC26102)
- DLEC1 (DLEC1 cilia and flagella associated protein)
- DNMT3L (DNA methyltransferase 3 like)
- DOCK9 (dedicator of cytokinesis 9)
- DPM2 (dolichyl-phosphate mannosyltransferase subunit 2, regulatory)
- DYNC2LI1 (dynein cytoplasmic 2 light intermediate chain 1)
- EHD2 (EH domain containing 2)
- EMC7 (ER membrane protein complex subunit 7)
- EMX1 (empty spiracles homeobox 1)
- ENTREP3 (endosomal transmembrane epsin interactor 3)
- EPN2 (epsin 2)
- EPOR (erythropoietin receptor)
- ERAP1 (endoplasmic reticulum aminopeptidase 1)
- ERLIN1 (ER lipid raft associated 1)
- EXT1 (exostosin glycosyltransferase 1)
- EZH1 (enhancer of zeste 1 polycomb repressive complex 2 subunit)
- FAM13B (family with sequence similarity 13 member B)
- FAM20B (FAM20B glycosaminoglycan xylosylkinase)
- FBN1 (fibrillin 1)
- FBXL12 (F-box and leucine rich repeat protein 12)
- FBXO9 (F-box protein 9)
- FLAD1 (flavin adenine dinucleotide synthetase 1)
- FOXRED2 (FAD dependent oxidoreductase domain containing 2)
- FRS3 (fibroblast growth factor receptor substrate 3)
- FSCN1 (fascin actin-bundling protein 1)
- FTSJ1 (FtsJ RNA 2'-O-methyltransferase 1)
- GABRA3 (gamma-aminobutyric acid type A receptor subunit alpha3)
- GATA3 (GATA binding protein 3)
- GREM2 (gremlin 2, DAN family BMP antagonist)
- GRID2 (glutamate ionotropic receptor delta type subunit 2)
- GRIK1 (glutamate ionotropic receptor kainate type subunit 1)
- HDAC6 (histone deacetylase 6)
- HLA-C (major histocompatibility complex, class I, C)
- HMBS (hydroxymethylbilane synthase)
- HNF4G (hepatocyte nuclear factor 4 gamma)
- HSD17B11 (hydroxysteroid 17-beta dehydrogenase 11)
- IFNA2 (interferon alpha 2)
- IL6ST (interleukin 6 cytokine family signal transducer)
- ITGA4 (integrin subunit alpha 4)
- JUN (Jun proto-oncogene, AP-1 transcription factor subunit)
- KIF2C (kinesin family member 2C)
- KIF5C (kinesin family member 5C)
- L1CAM (L1 cell adhesion molecule)
- LAMC3 (laminin subunit gamma 3)
- LRPAP1 (LDL receptor related protein associated protein 1)
- MNAT1 (MNAT1 component of CDK activating kinase)
- MVB12B (multivesicular body subunit 12B)
- NOS3 (nitric oxide synthase 3)
- NPC1 (NPC intracellular cholesterol transporter 1)
- NRXN2 (neurexin 2)
- PAN2 (poly(A) specific ribonuclease subunit PAN2)
- PAX4 (paired box 4)
- PHKB (phosphorylase kinase regulatory subunit beta)
- PKP3 (plakophilin 3)
- PLCE1 (phospholipase C epsilon 1)
- PLS3 (plastin 3)
- PLSCR2 (phospholipid scramblase 2)
- PLXDC1 (plexin domain containing 1)
- PLXNA1 (plexin A1)
- PRB1 (proline rich protein BstNI subfamily 1)
- PRCP (prolylcarboxypeptidase)
- PRKAG2 (protein kinase AMP-activated non-catalytic subunit gamma 2)
- RFX1 (regulatory factor X1)
- RINT1 (RAD50 interactor 1)
- RNASEH2A (ribonuclease H2 subunit A)
- SHB (SH2 domain containing adaptor protein B)
- SLC25A13 (solute carrier family 25 member 13)
- SLC27A3 (solute carrier family 27 member 3)
- SLC29A1 (solute carrier family 29 member 1 (Augustine blood group))
- SLC30A10 (solute carrier family 30 member 10)
- SNCA (synuclein alpha)
- SOX4 (SRY-box transcription factor 4)
- SSBP2 (single stranded DNA binding protein 2)
- TAF4 (TATA-box binding protein associated factor 4)
- TBC1D1 (TBC1 domain family member 1)
- THAP11 (THAP domain containing 11)
- TPM1 (tropomyosin 1)
- TRIM13 (tripartite motif containing 13)
- UBE2C (ubiquitin conjugating enzyme E2 C)

Down-regulated or lower (47):
- AKTIP (AKT interacting protein)
- ZYX (zyxin)
- RECK (reversion inducing cysteine rich protein with kazal motifs)
- CDC27 (cell division cycle 27)
- CENPC (centromere protein C)
- COX5A (cytochrome c oxidase subunit 5A)
- APRT (adenine phosphoribosyltransferase)
- KCNK7 (potassium two pore domain channel subfamily K member 7)
- HFE (homeostatic iron regulator)
- FOXM1 (forkhead box M1)
- AOAH (acyloxyacyl hydrolase)
- GFPT1 (glutamine--fructose-6-phosphate transaminase 1)
- AHCYL2 (adenosylhomocysteinase like 2)
- HSPH1 (heat shock protein family H (Hsp110) member 1)
- ZNHIT3 (zinc finger HIT-type containing 3)
- BLK (BLK proto-oncogene, Src family tyrosine kinase)
- GTF2E2 (general transcription factor IIE subunit 2)
- LINC01565 (long independently transcribed non-coding RNA 1565)
- ATP8B2 (ATPase phospholipid transporting 8B2)
- FKBP4 (FKBP prolyl isomerase 4)
- TP53BP1 (tumor protein p53 binding protein 1)
- ZZEF1 (zinc finger ZZ-type and EF-hand domain containing 1)
- EML3 (EMAP like 3)
- PPWD1 (peptidylprolyl isomerase domain and WD repeat containing 1)
- COPB2 (coat protein complex I subunit beta 2)
- CRYZ (crystallin zeta)
- FZD7 (frizzled class receptor 7)
- ZNF821 (zinc finger protein 821)
- PLEKHH3 (pleckstrin homology, MyTH4 and FERM domain containing H3)
- ZNF862 (zinc finger protein 862)
- CHRNA2 (cholinergic receptor nicotinic alpha 2 subunit)
- GABRP (gamma-aminobutyric acid type A receptor subunit pi)
- HLA-DPA1 (major histocompatibility complex, class II, DP alpha 1)
- DCLK1 (doublecortin like kinase 1)
- ZNF79 (zinc finger protein 79)
- PPP1R17 (protein phosphatase 1 regulatory subunit 17)
- FKBP14 (FKBP prolyl isomerase 14)
- ZNHIT6 (zinc finger HIT-type containing 6)
- ZSCAN12 (zinc finger and SCAN domain containing 12)
- EED (embryonic ectoderm development)
- CEP164 (centrosomal protein 164)
- RABEPK (Rab9 effector protein with kelch motifs)
- MELK (maternal embryonic leucine zipper kinase)
- HLA-DMA (major histocompatibility complex, class II, DM alpha)
- NOTCH1 (notch receptor 1)
- ZSCAN16 (zinc finger and SCAN domain containing 16)
- ATRX (ATRX chromatin remodeler)
